Transcriptome Statin-Treated Primary Myotubes GSE107998 2
Homo sapiens, Enrichr library RNAseq Automatic GEO Signatures Human

Study: GSE107998
Set type: genes differentially expressed between conditions of a GEO RNA-seq study

Up-regulated or higher (249):
ABC13-48559800H2.1 ABCA4 ABRA AC004951.5 AC009133.22 AC241377.1 AC255361.1 ACACA ACAT2 ACLY ACSL4 ACSS2 ADIPOR2 ADPRHL1 AHR AK7 ALDOC AMACR ANKRD40 ANO10 AP3B2 ARHGAP21 ARHGEF9 ARID5A ARID5B
BAG3 BICDL1 BORCS6 C1QTNF3 CAMK4 CDHR1 CDK2AP2 CDK9 CENPI CETN2 CLCN6 CLIC1 CMIP COL27A1 CRTC3 CSNK1G2 CSTB CTNNA1 CYB5B CYP51A1 DHCR24 DHCR7 DNAJC21 DNHD1 DPP9
DSTN DUSP15 E2F7 EBP EIF1AD ELOVL1 ELOVL5 ELOVL6 EMP1 ENDOD1 ENSA ENTREP3 EPB41L1 EPM2AIP1 ERG28 FABP3 FADS1 FADS2 FAM3C2P FAR1 FASN FDFT1 FDPS FGFBP2 FOXN3
GHDC GJC1 GLUL GNE GOT1 GPR85 HABP4 HCN3 HDAC9 HINT2 HLA-V HMGCR HMGCS1 HOXB2 HSD17B12 HSD17B7 HSD17B7P2 HSPB7 HYCC1 IARS1 IDI1 IGSF8 IL2RG INO80C INPP4B
INPP5A INSIG1 ITIH1 JUND KIF1A KLHL5 KMT5A KRT31 LBHD1 LDHD LDLR LIPT2 LONRF1 LPIN1 LRP8 LRRC73 LRRN3 LSS MANF MAP1B MAP2K1 MAP3K3 MAP4 MBOAT7 MICA
MID1IP1 MLEC MMAB MPC1 MPV17L2 MSMO1 MTM1 MTMR4 MVD MVK MYADM MYH3 NAMPT NBEAL1 NCR3LG1 NEK8 NEU1 NFKB2 NPPA NSDHL NUDT8 OPLAH P2RX1 P2RY6 PALM2AKAP2
PAM PANK3 PCSK9 PCYT2 PDCD6IPP2 PDIA6 PEG10 PELI2 PFKFB4 PGP PHETA1 PHLDA2 PHTF1 PI4K2A PIM2 PISD PKDCC PLA2G3 PLCD1 PLEC PNPLA3 PPARD PPP2R5A PPP2R5B PRKAG2
PRXL2A PTPN21 PYCR1 QPCTL RAB33A RAB4B RAB5B RAP2A RCAN1 RDH11 RNF11 RNF187 RNF19B RNF216 RP11-45M22.4 RP11-61L23.2 RP3-403A15.5 RPN1 RPTN RUBCN SC5D SCD SELENOI SEPTIN10 SH3BP5L
SH3PXD2B SIK2 SLC16A13 SLC25A23 SLC29A2 SLC2A6 SLC38A12 SLC71A1 SLCO4C1 SLFN11 SMIM10L2B SNAI3 SNCA SORBS1 SPRYD7 SQLE SREBF2 SRR STARD4 STIM2 TCAF2 TDRKH TEX101 TGFB1I1 TLNRD1
TM7SF2 TMBIM1 TMEM170A TMEM53 TMEM97 TMT1A TNFSF9 TP53INP2 TSC22D3 TSEN34 TUBB3 UNC13A VWF WARS1 WIPF2 WIPI1 ZDHHC9 ZFHX3 ZFP28 ZNF106 ZNF789 ZNF865 ZNG1F ZNHIT2

Down-regulated or lower (250):
TFDP2, RP11-551L14.4, COXFA4, OLFML2B, ZNF706, AXIN2, ZBTB43, C1D, DCAF8, ZNF608, TARS2, GTF2IP4, SLC12A7, ZNF521, FER1L5, RCHY1, PNN, RP11-864I4.1, MRLN, HS6ST1, FAM227B, NBPF11, TTYH2, CEP68, SNRNP25,
C19orf18, PNISR, SEM1, ADAMTS20, ZNF564, TMEM164, STUM, DUSP26, BCR, KATNAL2, ZDHHC22, CDK14, THOC1, TRAPPC2L, ING4, RP11-1280N14.3, FAN1, EIF4A2, ACADSB, LRRC46, EEF1E1, RPS6KA1, ABCA11P, AC108938.5, FGF14,
DERA, SMIM8, EXOC3L4, CASTOR3P, SPICE1, ATL2, DNALI1, EPB41L2, CEP295NL, HELLS, DHX33, MED6, ARV1, TXNDC17, CH507-42P11.2, EEF1A2, GFM2, NOPCHAP1, COQ3, TUSC1, DEPTOR, SAT2, KSR1, SLC12A6, TRMT11,
ASCC1, WDR73, PGA5, ZMAT2, MAMSTR, MRPS31, DECR1, CFAP44, TNFSF4, PHOSPHO2, HIVEP3, MTFR1L, HNRNPA1L3, KIZ, FOXO1, LIN9, CSTF1, FNDC1, ADAM21, SUMO1, BTBD8, UBA3, LIPC, SF3B6, N4BP3,
ZNF280C, SLC2A4, TEDC1, ZBTB8B, MCM7, COL26A1, SLC8A3, RP11-1035H13.3, H3-3A, RBMS3, MBL1P, POMGNT2, STX17, ACP1, DLGAP1, GTPBP8, ABCG1, EEPD1, CSTF2T, MLKL, SCARF1, CRIP2, PLCL2, SIRT2, AURKA,
EEF1A1P6, TAF9, KNL1, WDR54, SLC25A20, PLRG1, H3P6, USF1, MFSD2A, LIMCH1, ATP1A2, GINS2, NAALADL2, ABCD1, SLC44A3-AS1, EML6, HMGN2, ECT2L, ARHGAP30, PNMT, SEMA3F, AC000078.5, TEX10, ADAMTS7P3, LAMA5,
CDCA7L, MRPL19, OARD1, COL9A2, ATAD5, MUSTN1, TUB, NEIL2, RHOU, CENPF, ZNF726, COL8A2, AFMID, DDX27, SLC25A17, SCT, ZNF829, CDCA3, SNX5, GPR63, C1QTNF3-AMACR, NDUFB1, RP11-307A17.2, CCR5, B3GALT5,
POLQ, NHLH2, MKI67, AEN, ATP6V1F, CLSTN2, MTA3, CDCA8, MYLIP, CNOT2, MCUB, CCDC39, C1QL3, PHF14, RBM39, AC063976.7, ZNG1C, NDUFAF7, SP4, REV3L, ERC2, CDON, SLC2A5, TRNAU1AP, COA5,
HDAC4, EXOSC5, LSP1, RBM4, ASPM, WEE1, TXLNB, GNAZ, HDDC2, HSF2BP, COQ6, BRD8, AARD, EYA1, TJAP1, HYKK, AP000275.65, PRICKLE2, BMF, TCP1, NBEA, KPNA5, TTC17, RPL13AP5, RINL,
RUNX1T1, COL19A1, NEUROD2, PRKAG3, DMBT1, RHOF, CA7, TRIAP1, OSBPL6, GSE1, DZANK1, RPA2, PGA3, SLC1A3, GBGT1, MYCL, NKAPP1, HSPA4L, CHD7, MIPEPP3, SLIRP, FAM111B, ART3, EIF3CL, FBXO10
